Organism: Homo sapiens
Source: Harmonizome dataset CM4AI KOLF21J CRISPRi Gene Perturbation Atlas
Set type: gene perturbation
Association: gene-gene perturbation associations by differential expression of gene A following perturbation of gene B
Measurement: gene expression by RNA-seq

Increased expression (263):
TMPRSS11F, OR51A7, SLC16A11, TMEM176B, FGL2, PDYN, FOXA2, TNNI1, HES3, SSTR1, RIMBP2, SKOR2, CCL5, BTN1A1, CD19, TMPRSS11D, ENPP6, CFAP74, IL11RA, FGF21, FGF22, SLC5A7, FAM167B, VWA5B2, SCG2,
GPR52, ALOX15, CACNG5, KCNJ4, UMODL1, MEIKIN, LONRF2, LBX2, IL2RB, BMP2, PTGS1, LGALS4, MRC1, GYS2, ITIH4, TIE1, ARPP21, TM4SF1, PDE7B, CHGB, C19orf67, SHCBP1L, TRIM73, BIRC3, POSTN,
TRPV2, TRPV6, PTGER1, ZSCAN22, TMEM79, BLOC1S3, C1orf232, PCDHGA9, OTOA, TNFRSF11B, KRT86, CCNL2, TRIM31, PRR20G, TSPAN9, LY6H, DYNLRB2, F5, ABCA8, HAO2, EIF2S3B, CIMAP1D, RHEX, MINDY4B, TMEM272,
GLYATL1B, SPDYE9, TAFA3, TBXT, EEF1AKMT3, LOC122539214, SLURP2, NECTIN4, GDF6, PNPLA7, ERVFRD-1, MAP1LC3C, RHOXF2, POMC, OR2A7, DNAI1, TBX20, KLHL35, NTRK2, TSSK6, GJA4, GPR75, VSX2, FAM43A, GMPR,
KCNT1, SCN7A, OAF, ARHGEF33, PDE1B, LEF1, MYH15, TPTE, KCNAB3, NR1I3, IL31RA, SIX3, PRSS53, S100A14, AQP7, FAM222A, DGCR6, RTBDN, ERICH6B, TDRD12, ARG1, HTR1E, PSKH2, KCTD21, RAD51AP2,
DNAH10, PRND, TMEM150B, VAX2, LYL1, KCNK9, TSNAXIP1, DNAJB13, ERICH6, RNF112, EDN3, DNAH12, CCDC27, DRD3, ANKFN1, KCTD19, FAIM2, RIN1, OTP, ABI3, TM4SF19, CXorf58, TTC24, GOLGA8H, UPK1A,
PHOX2A, SLC22A31, SCUBE3, CRHR1, MROH8, LIME1, PCDH12, CER1, PDZRN4, CDRT15L2, CHRNA6, ZC3H12D, ANKRD53, SMIM10, EDN1, IER5L, APOL6, KCNK15, ADAM21, SLC51B, VPS37D, TICAM1, NRG2, TEX38, ANKRD7,
PTPN7, CLCNKA, CLCA2, LPA, POPDC2, ACRBP, IFI16, SOST, EBI3, CYP2C19, DSPP, CYGB, ANXA2R, RDH16, DEFB123, MLC1, CEP19, RPL4, CLSTN1, UAP1, HMSD, ZNF253, PKN1, ZNF443, FMN1,
POGLUT1, SLC39A7, ANXA8, SMPD3, EPHX4, STAT6, DNAH5, DYRK4, RPS24, FAM149B1, ZNF830, PTPN11, PHF10, WNT3, CRYZL1, RPL23, OVOL3, SPMIP3, NYX, HNRNPR, CCT6B, KDM2A, P4HA1, NONO, TAF1C,
APC, SART1, ITGA6, CEP104, EFR3A, BEX5, CBX7, AASDHPPT, SCRN2, SH3BP5, PLAAT3, VPS25, ADAMTSL4, ANAPC2, HSPA12B, MRPL41, SLFNL1, CWC27, POLR1H, NUDC, TERF2, DYNLT2, CTSC, CCT2, SCN4B,
EEF1AKMT2, RDH13, BPTF, CLCN3, COPS3, NIP7, CAB39L, DSC3, TCTN2, SLC7A8, RCHY1, PRPS1, IFNAR2

Decreased expression (115):
- SPATA2 (spermatogenesis associated 2)
- ZNF2 (zinc finger protein 2)
- SNX10 (sorting nexin 10)
- CACNA1G (calcium voltage-gated channel subunit alpha1 G)
- STAG3 (STAG3 cohesin complex component)
- CTC1 (CST telomere replication complex component 1)
- MTHFD2L (methylenetetrahydrofolate dehydrogenase (NADP+ dependent) 2 like)
- GDPD2 (glycerophosphodiester phosphodiesterase domain containing 2)
- DHRS12 (dehydrogenase/reductase 12)
- PKD1L2 (polycystin 1 like 2 (gene/pseudogene))
- TUBB1 (tubulin beta 1 class VI)
- TNMD (tenomodulin)
- AGBL4 (AGBL carboxypeptidase 4)
- PKP3 (plakophilin 3)
- LAMP5 (lysosome associated membrane protein 5)
- VWC2 (von Willebrand factor C domain containing 2)
- SLC35D3 (solute carrier family 35 member D3)
- DAND5 (DAN domain BMP antagonist family member 5)
- KCNJ3 (potassium inwardly rectifying channel subfamily J member 3)
- TAL2 (TAL bHLH transcription factor 2)
- RP1L1 (RP1 like 1)
- PSD4 (pleckstrin and Sec7 domain containing 4)
- GRM1 (glutamate metabotropic receptor 1)
- TPH1 (tryptophan hydroxylase 1)
- ACTG2 (actin gamma 2, smooth muscle)
- TTLL9 (tubulin tyrosine ligase like 9)
- PRDM16 (PR/SET domain 16)
- ATXN7L2 (ataxin 7 like 2)
- AKAP14 (A-kinase anchoring protein 14)
- PIERCE2 (piercer of microtubule wall 2)
- SDR42E2 (short chain dehydrogenase/reductase family 42E, member 2)
- PROS1 (protein S)
- RUNX3 (RUNX family transcription factor 3)
- C3 (complement C3)
- SV2B (synaptic vesicle glycoprotein 2B)
- PYCR3 (pyrroline-5-carboxylate reductase 3)
- H3-7 (H3.7 histone (putative))
- UBE2L5 (ubiquitin conjugating enzyme E2 L5)
- MMP21 (matrix metallopeptidase 21)
- NAT2 (N-acetyltransferase 2)
- NACAD (NAC alpha domain containing)
- LOC124906010 (uncharacterized LOC124906010)
- NCR3LG1 (natural killer cell cytotoxicity receptor 3 ligand 1)
- TMT1B (thiol methyltransferase 1B)
- C10orf67 (chromosome 10 open reading frame 67)
- LRRC4B (leucine rich repeat containing 4B)
- PSMG4 (proteasome assembly chaperone 4)
- FRS2 (fibroblast growth factor receptor substrate 2)
- LONRF1 (LON peptidase N-terminal domain and ring finger 1)
- C10orf95 (chromosome 10 open reading frame 95)
- HACD4 (3-hydroxyacyl-CoA dehydratase 4)
- SCML2 (Scm polycomb group protein like 2)
- MEI4 (meiotic double-stranded break formation protein 4)
- SPIRE2 (spire type actin nucleation factor 2)
- IFT38 (intraflagellar transport 38)
- FAM124B (family with sequence similarity 124 member B)
- MEF2A (myocyte enhancer factor 2A)
- KCTD18 (potassium channel tetramerization domain containing 18)
- H2BC14 (H2B clustered histone 14)
- KPNB1 (karyopherin subunit beta 1)
- GLB1 (galactosidase beta 1)
- NR2C2 (nuclear receptor subfamily 2 group C member 2)
- PLSCR1 (phospholipid scramblase 1)
- ALDH6A1 (aldehyde dehydrogenase 6 family member A1)
- CCDC61 (coiled-coil domain containing 61)
- GFRA2 (GDNF family receptor alpha 2)
- RNF11 (ring finger protein 11)
- OMD (osteomodulin)
- AR (androgen receptor)
- FAM13A (family with sequence similarity 13 member A)
- MB21D2 (Mab-21 domain containing 2)
- FAF1 (Fas associated factor 1)
- RAB33A (RAB33A, member RAS oncogene family)
- KLK10 (kallikrein related peptidase 10)
- EVA1B (eva-1 homolog B)
- EML4 (EMAP like 4)
- ADAR (adenosine deaminase RNA specific)
- VPS72 (vacuolar protein sorting 72 homolog)
- NR2C1 (nuclear receptor subfamily 2 group C member 1)
- CALCRL (calcitonin receptor like receptor)
- ZNF473 (zinc finger protein 473)
- EPHB2 (EPH receptor B2)
- ARID5A (AT-rich interaction domain 5A)
- NOTCH2NLC (notch 2 N-terminal like C)
- PRRT3 (proline rich transmembrane protein 3)
- DCLRE1A (DNA cross-link repair 1A)
- OTULIN (OTU deubiquitinase with linear linkage specificity)
- PGAP1 (post-GPI attachment to proteins inositol deacylase 1)
- ABRAXAS1 (abraxas 1, BRCA1 A complex subunit)
- DTX3 (deltex E3 ubiquitin ligase 3)
- SMARCA1 (SNF2 related chromatin remodeling ATPase 1)
- ARTN (artemin)
- SOX5 (SRY-box transcription factor 5)
- ABHD13 (abhydrolase domain containing 13)
- TSHZ3 (teashirt zinc finger homeobox 3)
- N4BP1 (NEDD4 binding protein 1)
- APTX (aprataxin)
- TMEM98 (transmembrane protein 98)
- TMEM87A (transmembrane protein 87A)
- MIIP (migration and invasion inhibitory protein)
- NEXMIF (neurite extension and migration factor)
- EFEMP1 (EGF-like fibulin extracellular matrix protein 1)
- NIPA2 (NIPA magnesium transporter 2)
- TIGD7 (tigger transposable element derived 7)
- HDAC8 (histone deacetylase 8)
- ZNF235 (zinc finger protein 235)
- LMO7 (LIM domain 7)
- RIC8B (RIC8 guanine nucleotide exchange factor B)
- TOPBP1 (DNA topoisomerase II binding protein 1)
- ZWINT (ZW10 interacting kinetochore protein)
- KIF3B (kinesin family member 3B)
- SEMA5B (semaphorin 5B)
- UBR5 (ubiquitin protein ligase E3 component n-recognin 5)
- NFAT5 (nuclear factor of activated T cells 5)
- SLC16A10 (solute carrier family 16 member 10)

Set: IMPA2
inositol(myo)-1(or 4)-monophosphatase 2. This locus encodes an inositol monophosphatase. The encoded protein catalyzes the dephosphoylration of inositol monophosphate and plays an important role in phosphatidylinositol signaling. This locus may be associated with susceptibility to bipolar disorder. [provided by RefSeq, Jan 2011] (NCBI Entrez Gene Database, 3613)
